Perturbed factor: UBTF (DataSet_02_56)
Species: Homo sapiens
Database: KnockTF
Method: differential expression after knockdown or knockout of a transcription factor or cofactor; direction is not given

Most changed genes, in the source's order (500):
ADAMTS12, KCNA4, EXD1, LIN7A, OR4N3P, TPD52, IHO1, RARRES1, FCRL2, LCK, NID2, ATCAY, ENPP2, ADAMTS2, TMEM132A, CFHR1, CP, ACMSD, LOC340357, DNAH11, GLT8D2, KRTAP10-10, CLEC5A, UST, LMAN1L,
ATP1A4, DMGDH, DPP10, ITIH3, GFPT2, ANK2, EPS8, DBIL5P2, FPGT-TNNI3K, SHROOM3, HPD, MUC17, CPN2, TFEC, PGA5, CHST8, FAS, WNT6, SLC5A10, HEG1, HAO2, C1QTNF7, A2ML1, PDGFRB, FABP1,
PATJ, TEX12, FMO1, PPP1R1C, FAM66B, KCNQ1, NKD1, CABYR, CCKAR, ATP6V0A4, ZNF835, C9orf43, KCNV1, CCIN, ABCC6P1, ATP1A2, FMO6P, SLC4A9, HTR2B, PCDHA5, FAM135B, DUOXA1, CLEC10A, DENND2D, DIP2C,
SULF2, EMX2OS, KRT7, CPNE6, MMRN1, SCN1A, CHRM2, SLC12A8, HS3ST5, FGR, SLC25A2, ZNF462, DACT1, CCL3L3, ISM2, F13A1, COL2A1, NLGN4X, ZNF648, LOC283856, EPHA4, IGFBP3, HOXA3, FAM50B, TAFA5,
TMC2, SPZ1, ARHGEF37, PRSS55, SERPINF2, DGAT2L6, ALDH1A3, AKR1B10, C11orf86, GJB5, CNGB1, RHCG, CIITA, CLIC6, RXFP4, TULP2, JCAD, LMOD2, NPPA, SLC22A6, CHL1, GBP4, CSHL1, GPR179, CHGA,
TAS2R3, CEACAM6, BARX1, NDST4, TMEM108, ASB15, PRDM14, CYP4A22, PLPP3, RASEF, FRMD5, NIPAL4, TPRX1, BTBD6, TAS2R39, C1QTNF1, PPARGC1A, NOVA1, DZIP1L, BNC2, KRTAP5-3, CACNA1E, INSL3, WWC1, RASAL3,
MCHR1, COL5A1, CDH18, SNTG1, TLE1, GGTLC2, TECTA, PARVG, KIRREL1, LRRC10, ABCB11, SLC6A4, SIPA1L2, PHLDB2, ZC3H11D, RSPO1, RNF212, TMC1, DNAJB7, H2BC3, CHRFAM7A, FA2H, LRRC1, SFTPB, CASP14,
PLA2G4A, NCAN, STARD13, BOC, RBM46, PTPRD, OTOA, ACTC1, AIRE, ALOX15, SLITRK6, PCDH18, FLJ40194, GLDC, ANG, FAM3D, TSSK2, EDA2R, KNDC1, A4GNT, MYCT1, XIRP1, AQP4, THSD4, CD302,
PCDHAC2, NKAIN4, HLF, DPYSL4, TRIM40, FGF21, AKR1D1, TMEM59L, FBXL16, GRHL2, RASD2, TNFSF8, CLDN16, OTOF, VAV3, DOCK1, CLEC3A, CTRB2, TMPRSS7, RBM44, SLC9A4, TMEM95, ACSM5, ANKS1B, ZNF527,
COL13A1, PRAMEF17, PSCA, CRX, CABLES1, DAO, DSP, CYP4B1, FCRL1, CHST6, KLK3, ZBTB20, CDHR4, CPLX2, SLC14A2, ZSCAN4, LAMA2, EBF2, LOC340113, B4GALT6, USHBP1, LOC284632, PSG8, THAP10, LEP,
CD163, TBC1D30, LRRC49, PSG5, SNCAIP, KIF26A, NTN4, RIMS1, DCLK1, RGS8, PAX3, PADI3, SCN2B, MKX, XDH, GABRB1, CDH2, MAP6, POTEC, BNIP5, NEURL1B, KRTAP1-5, LOC400794, LINC02389, TRPV3,
SLC16A4, CCL27, ALDH7A1, TSPAN12, LTC4S, AQP9, NAV2, ZNF683, TTC22, RBM24, CYP17A1, CCDC27, AIM2, ATP8B5P, C16orf54, H3C7, KIF2B, PRTN3, MOBP, HHLA2, FAT3, FAM107A, PVRIG, WFDC1, PRSS45P,
FOXC1, GASK1A, SHROOM4, NLRP12, APOF, PAWR, NANOS2, FMN1, RFX4, PRKCH, TEX101, PLB1, FGFR2, ASB2, ESRP1, WFDC3, C20orf173, CHIA, AOX1, SUSD4, LRRTM2, SLC16A12, SCN3A, WDR64, CAGE1,
SIGLEC7, NOG, KCNH8, CNTN2, OLFML2A, FOXE3, DMBT1, NWD1, LOC494141, RPTN, ZNF469, LOC100130950, TEKT5, KLK9, MDS2, RFPL2, EPB41L3, TAGAP, CLVS1, CALCR, SORBS2, IBSP, SV2C, ZSCAN1, SEZ6,
OR1I1, GPR143, EBF1, RHOB, SLC5A9, IRF5, SULT1C4, CPLX4, FMN2, AVPR2, PHF21B, CWH43, PLSCR4, TGFBR2, CD248, CBY3, POU5F2, GBX2, CBLIF, PCDH15, OR11A1, RPSAP52, PLEKHN1, KRT19P2, PRAP1,
DPYSL3, FRMD4B, TMEM171, TTC16, ZNF829, CYP27C1, SIRPB2, C1orf141, COLQ, RAD21L1, NKD2, BATF, SPSB4, FOXL1, EVPL, LOC100131496, ASB9, ARPP21, SERPINB5, DMKN, MARCKS, FGD5, NR5A2, KCNJ5-AS1, CFAP299,
PROM1, DNAH9, COL16A1, MYO3A, FMOD, STEAP4, USP29, GSTM5, RAX, IL1RN, GCM1, PRDM5, PTPRG, HAPLN1, VAX1, LRGUK, SLC2A6, SIGLEC11, KCNJ3, PNOC, PDE7B, SLCO4C1, TCIM, UMODL1, GDPD4,
FAM3B, KRT5, SHISA6, OR10J3, SLC22A25, POU3F4, KRT39, ARRDC5, WEE2, SLC6A10P, C1QTNF5, RTL9, CAMK2B, DDX43, NLRP7, FAM153A, SAMD13, ZNF793, MGP, LCT, DOCK5, GPR18, LRRC4, OR5AK2, ETS1,
DCX, IRGC, KRT16P3, RSPH4A, CPE, PSD2, NCF1C, TBX10, PSG6, PHETA2, HTR3E, MIP, GPX1, SYCP3, COL21A1, SLC6A1, CTSE, LRIG1, SYT6, SPOCK1, PTX3, FOXI1, NPR1, RBMXL2, SLC36A3,
LCTL, FAM180A, EPS8L3, DKKL1, HUNK, LAX1, FCAMR, ABCC6, ARHGEF17, CACNB2, TBX21, FBLN1, FBP2, B3GALNT1, MYOT, MAGEA10, NTM, ELAVL3, OCLM, CRYBB1, MTTP, ZP1, SLC16A11, PAK5, SIT1
